Gene list: SLC22A6
Species: Homo sapiens
Database: Harmonizome dataset LINCS L1000 CMAP CRISPR Knockout Consensus Signatures
Description: solute carrier family 22 (organic anion transporter), member 6. The protein encoded by this gene is involved in the sodium-dependent transport and excretion of organic anions, some of which are potentially toxic. The encoded protein is an integral membrane protein and may be localized to the basolateral membrane. Four transcript variants encoding four different isoforms have been found for this gene. [provided by RefSeq, Jul 2008] (NCBI Entrez Gene Database, 9356)
Link: https://ncbi.nlm.nih.gov/gene/9356
Set type: gene perturbation
Association: gene-gene associations by differential expression of gene A following perturbation of gene B
Measurement: gene expression by L1000 assay

Increased expression (249):
DNAJA3, FABP4, CA2, HSPA1A, KRT18, BST2, CXCL10, AZGP1, NPY1R, KLF2, CHIC2, HHEX, SGK1, MIR22HG, FN1, ABHD3, UCP2, NEAT1, C1QB, RGS5, CCL19, CP, CHST15, CFB, IL6ST,
SLC38A1, GPX3, RFTN1, MT1E, C1QA, SERPINA1, AKAP8, FGG, PDGFC, H1-2, PHACTR2, SLC31A2, PLK2, HSPA6, ZNF91, CLU, SLC24A3, KRT7, DUSP5, MAGEA3, PLAAT4, PLAAT3, CXCL13, CXCL9, ST6GAL1,
TNS3, TMT1A, MS4A4A, ARHGAP29, DDX3X, CPB1, CPT1A, ORM1, HSD17B2, ASPN, FGF13, SOD2, CD163, SSBP2, PLIN2, HSPB8, IFI27, MAN2A1, SULT1A1, RAPGEF5, SOCS1, SLC46A3, MAP3K7CL, CILP, BEX4,
LY96, ANPEP, GEM, FHL2, TBC1D9, HOPX, GNG11, MAF, SCAND1, PMAIP1, MAGEA12, MT1F, PPFIA1, SLC2A6, APOB, IL32, DIPK1A, CRP, SMPDL3A, CCL2, SELENOP, HOXB2, TM4SF1, HSPB1, CPE,
EZR, RND3, EMP3, WASL, PEG10, MSN, MN1, TCTA, YTHDF1, FHL1, CD36, AGT, FGFR2, MCL1, SLC39A14, H2AC6, GOLGA8A, APOA1, LPAR2, GBP1, TGFB1, MCOLN1, GAREM1, RAB8A, RABGGTB,
ADCY9, TMEM176B, EVA1B, CXCL14, FGB, PXDC1, FNDC3B, ZBTB35, TXLNA, ISG15, FRZB, NOTCH2NLA, FIS1, MGRN1, DRAM1, LDLRAD4, G0S2, IRF7, TIMM13, SERPING1, C3, BEX1, CDKN1A, FAM13B, TSPAN13,
RUNX1, TMEM70, PGF, STAT3, AMOTL2, SFXN3, CASP8, DDA1, TOM1L1, GUCY1A1, PSMB8, CLIC2, RSAD2, STIP1, RUBCN, IFI16, ZNF512B, PROCR, DUSP6, RARRES2, TSC22D2, HECA, SECTM1, CCL8, FILIP1L,
MAGEA1, TRIM22, MT1G, LMO2, KRAS, FTH1, EPHA2, FGA, SLC20A1, VNN1, MFAP5, BHMT2, RYBP, H2BC5, PARP12, FGL1, PDE2A, PCDH17, PIP, ASPH, FRY, RAPGEF2, ENTPD4, SNAI2, MRPS30,
GRK5, LRRC17, NADK, WDR13, SLC25A6, BRD4, FLT1, CXCL11, CUX1, SKIC2, GADD45A, HMOX1, DAPK1, PIEZO2, RIN2, NNMT, TIPARP, CD14, STAB1, IGF1, DNMT1, ENPEP, ANXA3, NHERF1, LRRC41,
SCGB2A2, SULT1A2, TYMP, SOX9, LYZ, NID1, SLC30A1, PCSK6, ANKRD10, TAP1, RAP1GAP2, TCERG1, GLUL, ITIH3, TASOR2, RHOB, COL14A1, IQGAP2, PDGFD, H2BC9, ELF4, H2BC12, SLCO2B1, NAA15

Decreased expression (248):
CHAC1, BPHL, LTBP1, NTS, MMP12, NVL, CDH1, MAP2K6, S100A7, TYRP1, PSAT1, DIRAS3, RAB25, CXCL5, ACP3, COLEC12, NEBL, KRT1, FABP5, FHOD3, NDRG1, STEAP1, LGR5, SLC5A6, ECI2,
AOC1, CEMIP, ACTA2, SNAP25, DDX11, FAM171A1, EPHB2, PRAME, AMACR, ZIC1, CALB1, TNC, DEGS1, PRPF4, MAL, TFF1, ICA1, SATB2, COPS7A, VSNL1, KRT5, LEFTY1, TIMM22, KRT13, SRPX2,
RLN1, SPINK5, LCN2, ENO2, GLO1, SCEL, PITPNC1, ELF3, LY6D, BAMBI, SERPINB6, CRYBG1, GREB1, HERPUD1, TUBB2A, CSTA, MTARC1, SOSTDC1, LRP4, OPHN1, PACSIN3, TARP, TP63, PAMR1, CYB561,
EMP2, PMEL, SRPX, LORICRIN, CD2, BIRC5, SFN, TADA2A, COL6A3, WFDC1, TSPAN8, SYT1, PECR, STMN2, GYPC, AUTS2, TCTN2, PTGES, SORD, BCAT1, RPS4Y1, PRKCA, AARS1, DIP2C, KCNN2,
KRT2, TFF3, KRT15, TMEM158, TPI1, MSRB2, LY9, CASP2, E2F2, IGFBP4, ERAP2, PI3, CXCL3, MLPH, PCSK1, AKT3, SERPINB3, CA14, PKP1, LRRN3, RPA2, CD48, CALML3, MIPEP, SIRT5,
TTLL1, CLEC5A, PCSK1N, RGS17, SMAGP, SIRT3, S100A2, MYH7B, TRIM29, HAS2, IL2RG, FGFR1, RCAN1, PPM1H, TP53, CARMIL1, CSGALNACT1, RARRES1, GMDS, NDUFA9, PITX3, SNX7, AGTPBP1, DYRK4, NOX1,
SRC, DUSP22, TKTL1, TESC, DNTT, KRT6A, PTPN22, DLGAP5, SLC1A5, CREB3L1, ITM2A, VEGFA, REG3A, PLS3, NQO2, CHEK1, CD1A, OLFML3, GALNT12, SPINT2, PTCH1, GALNT11, CSTB, CD3E, MCTP1,
KRT10, ATF4, CRELD2, DSG1, DPEP1, GJA1, PSIP1, TDP1, ADO, PADI2, SERPINB4, EYA2, RUBCNL, BCAS3, CD8A, APOBEC3B, HADHA, THYN1, CLDN8, SLC7A1, LCP1, FKBP9, TRIM68, HMGN4, SERPINF1,
RAI14, MALL, XRCC6, FLOT2, ALDOC, PSPH, MME, PRIM2, DHTKD1, DSP, USH1C, COG7, PAIP2B, LDB3, FLOT1, GARS1, BTF3P11, PGAP2, PDE4D, IRF6, LTA4H, CRYL1, TUBB3, CDH3, RPP40,
TST, AHNAK2, R3HDM2, CST7, SERPINI1, ITPK1, SPON2, LSM2, ERP29, ASCL1, SSR1, GDI2, GFOD1, GMNN, FST, RAPGEFL1, S100B, TYR, RFC2, GMPR, SET, FOXA2, CALB2
